Organism: Homo sapiens
Source: Enrichr library LINCS L1000 Chem Pert
Set type: genes differentially expressed after treatment with a drug or compound
Resource: https://clue.io/

Up-regulated or higher (12):
- ADAMTS8 (ADAM metallopeptidase with thrombospondin type 1 motif 8)
- CEP104 (centrosomal protein 104)
- CLDN7 (claudin 7)
- GABRP (gamma-aminobutyric acid type A receptor subunit pi)
- IMPG1 (interphotoreceptor matrix proteoglycan 1)
- ITIH4 (inter-alpha-trypsin inhibitor heavy chain 4)
- OPRM1 (opioid receptor mu 1)
- RREB1 (ras responsive element binding protein 1)
- SIGLEC8 (sialic acid binding Ig like lectin 8)
- SLC26A1 (solute carrier family 26 member 1)
- SPICE1 (spindle and centriole associated protein 1)
- TNPO2 (transportin 2)

Down-regulated or lower (38):
NALF2, C2CD2, XK, CD81, IGFBP1, CASP2, HSPH1, UFM1, ARHGAP11A, CSTF1, ANXA2P2, DCPS, MELK, CREBBP, KIAA0894, GPAA1, CCDC40, ANKRD12, ETF1, NFE2L2, PGRMC1, STK38, NPEPL1, ADAM17, ALDH7A1,
MTCL1, METRN, ANG, ANXA2P1, BMAL1, PIN1, ZNF586, TRAPPC11, IGHM, CD7, PAK4, ARHGEF18, MAMLD1

Set: CPD001 MCF7 6H-oxantel pamoate-10.0
